# CPC012 VCAP 24H-BRD-K94991378-10.0

Organism: Homo sapiens
Source: Enrichr library LINCS L1000 Chem Pert
Set type: genes differentially expressed after treatment with a drug or compound
Resource: https://clue.io/

Up-regulated or higher (39):
PUS7L, HNF4G, PRCP, KIF18B, UBE3B, NFIB, ZNF10, CAD, CNTN1, BSPRY, PTK2B, HSPH1, ADH5, HSPA1L, PHGDH, TIMELESS, PPFIBP2, NEU2, AURKA, MELK, DICER1, IGHM, CFH, FOXC2, HSP90B1,
CCDC59, HEMK1, NUDT9, TMPRSS3, HSPG2, IFNGR1, AKAP8L, ZNF586, SMYD3, HADHA, C11orf71, ITGA2B, POLG2, CDKN1B

Down-regulated or lower (12):
- ANXA11 (annexin A11)
- FCER1G (Fc epsilon receptor Ig)
- SPTAN1 (spectrin alpha, non-erythrocytic 1)
- GATA2 (GATA binding protein 2)
- C19orf53 (chromosome 19 open reading frame 53)
- CHIC2 (cysteine rich hydrophobic domain 2)
- CNOT4 (CCR4-NOT transcription complex subunit 4)
- HNRNPL (heterogeneous nuclear ribonucleoprotein L)
- BID (BH3 interacting domain death agonist)
- C1GALT1 (core 1 synthase, glycoprotein-N-acetylgalactosamine 3-beta-galactosyltransferase 1)
- CBX8 (chromobox 8)
- IGSF3 (immunoglobulin superfamily member 3)
